Organism: Mus musculus
Source: Enrichr library HDSigDB Mouse 2021
Set type: gene signatures collected for Huntington's disease research
Resource: https://www.hdinhd.org/

Genes (15):
- Psip1 (PC4 and SFRS1 interacting protein 1)
- Ubc (ubiquitin C)
- Sart1 (squamous cell carcinoma antigen recognized by T cells 1)
- Zzef1 (zinc finger, ZZ-type with EF hand domain 1)
- Rrp15 (ribosomal RNA processing 15 homolog)
- Hspa12a (heat shock protein family A (Hsp70) member 12A)
- Kif5b (kinesin family member 5B)
- Smarcc2 (SWI/SNF related BAF chromatin remodeling complex subunit C2)
- Ubb (ubiquitin B)
- Thoc2l (THO complex subunit 2-like)
- Cstf3 (cleavage stimulation factor, 3' pre-RNA, subunit 3)
- Clasp1 (CLIP associating protein 1)
- Uba52 (ubiquitin A-52 residue ribosomal protein fusion product 1)
- Rps27a (ribosomal protein S27A)
- Ptbp2 (polypyrimidine tract binding protein 2)

Gene list: Insoluble Proteins Enriched In Hippocampus Of 8 Wk R6/2 Mice Vs WT PMID29166617
Study: PMID:29166617
